Gene set: SZ-4TA2
Species: Homo sapiens
Database: Harmonizome dataset LINCS L1000 CMAP Chemical Perturbation Consensus Signatures
Set type: small molecule perturbation
Association: gene-small molecule associations by differential expression of gene following small molecule perturbation
Measurement: gene expression by L1000 assay

Increased expression (1):
- TIMM17B (translocase of inner mitochondrial membrane 17B)

Decreased expression (5):
HMG20B, SRC, MFSD12, BMP4, DCSTAMP
